Gene list: BRD-K57080016_-666_RKO_6.0_h_80.0_um
Species: Homo sapiens
Database: Harmonizome dataset LINCS L1000 CMAP Signatures of Differentially Expressed Genes for Small Molecules
Set type: small molecule perturbation
Association: gene-small molecule associations by differential expression of gene following small molecule perturbation
Measurement: gene expression by L1000 assay

Increased expression (86):
- 1060P11.3
- A2M (alpha-2-macroglobulin)
- ADAMDEC1 (ADAM like decysin 1)
- ADIRF (adipogenesis regulatory factor)
- ALDH1A1 (aldehyde dehydrogenase 1 family member A1)
- ALDH6A1 (aldehyde dehydrogenase 6 family member A1)
- AMIGO2 (adhesion molecule with Ig like domain 2)
- ANPEP (alanyl aminopeptidase, membrane)
- APLP2 (amyloid beta precursor like protein 2)
- BEX4 (brain expressed X-linked 4)
- BMP4 (bone morphogenetic protein 4)
- CA2 (carbonic anhydrase 2)
- CA4 (carbonic anhydrase 4)
- CCL11 (C-C motif chemokine ligand 11)
- CDC20 (cell division cycle 20)
- CERS6 (ceramide synthase 6)
- CES2 (carboxylesterase 2)
- CHMP4A (charged multivesicular body protein 4A)
- CLC (Charcot-Leyden crystal galectin)
- CNN3 (calponin 3)
- COL11A1 (collagen type XI alpha 1 chain)
- COLEC12 (collectin subfamily member 12)
- CPA3 (carboxypeptidase A3)
- CRABP2 (cellular retinoic acid binding protein 2)
- CSF2RB (colony stimulating factor 2 receptor subunit beta)
- CXCL11 (C-X-C motif chemokine ligand 11)
- CYTIP (cytohesin 1 interacting protein)
- DCN (decorin)
- DENND1B (DENN domain containing 1B)
- DKK3 (dickkopf Wnt signaling pathway inhibitor 3)
- EFHD1 (EF-hand domain family member D1)
- EPB41L3 (erythrocyte membrane protein band 4.1 like 3)
- F11R (F11 receptor)
- FABP4 (fatty acid binding protein 4)
- FEZ1 (fasciculation and elongation protein zeta 1)
- FHL1 (four and a half LIM domains 1)
- FOXF1 (forkhead box F1)
- FOXF2 (forkhead box F2)
- FUT9 (fucosyltransferase 9)
- GAGE3
- GATA6 (GATA binding protein 6)
- GJA1 (gap junction protein alpha 1)
- GPATCH8 (G-patch domain containing 8)
- GPNMB (glycoprotein nmb)
- GREM1 (gremlin 1, DAN family BMP antagonist)
- H2BC8 (H2B clustered histone 8)
- HEPH (hephaestin)
- IFIT1 (interferon induced protein with tetratricopeptide repeats 1)
- IL17RB (interleukin 17 receptor B)
- IL1R1 (interleukin 1 receptor type 1)
- ITGA8 (integrin subunit alpha 8)
- KRT19 (keratin 19)
- LAPTM5 (lysosomal protein transmembrane 5)
- MAN1A1 (mannosidase alpha class 1A member 1)
- MBOAT7 (membrane bound acylglycerophosphatidylinositol O-acyltransferase MBOAT7)
- MMP12 (matrix metallopeptidase 12)
- MPO (myeloperoxidase)
- MS4A12 (membrane spanning 4-domains A12)
- NEBL (nebulette)
- NID1 (nidogen 1)
- ORC1 (origin recognition complex subunit 1)
- PAPSS2 (3'-phosphoadenosine 5'-phosphosulfate synthase 2)
- PBX1 (PBX homeobox 1)
- PCDH7 (protocadherin 7)
- PCP4 (Purkinje cell protein 4)
- PECAM1 (platelet and endothelial cell adhesion molecule 1)
- PHKG2 (phosphorylase kinase catalytic subunit gamma 2)
- POSTN (periostin)
- PXMP2 (peroxisomal membrane protein 2)
- RARRES2 (retinoic acid receptor responder 2)
- S100A8 (S100 calcium binding protein A8)
- SAMSN1 (SAM domain, SH3 domain and nuclear localization signals 1)
- SERPINB9 (serpin family B member 9)
- SLC38A1 (solute carrier family 38 member 1)
- SPINK1 (serine peptidase inhibitor Kazal type 1)
- SPTLC2 (serine palmitoyltransferase long chain base subunit 2)
- SRC (SRC proto-oncogene, non-receptor tyrosine kinase)
- SULF1 (sulfatase 1)
- TFAP2A (transcription factor AP-2 alpha)
- THBS1 (thrombospondin 1)
- TLR4 (toll like receptor 4)
- TPR (translocated promoter region, nuclear basket protein)
- TSPAN7 (tetraspanin 7)
- TST (thiosulfate sulfurtransferase)
- XIST (X inactive specific transcript)
- ZMIZ1 (zinc finger MIZ-type containing 1)

Decreased expression (85):
ADO ANKRD10 APBB2 BEX3 C2CD2 CAPNS1 CCDC86 CCND1 CHERP CSRP1 CXCL8 DDX3Y DKK1 DNAJB1 DNAJB6 DUSP6 EIF1AY EIF4A1 EMP1 EMP3 FABP5 FEZ2 FIS1 FOLR1 FOSL1
GLRX GOLM1 GRWD1 GSDME HMG20B HMGCS1 HOXC6 IER3 ITGB1BP1 ITGB5 KDM5D KLF4 LARP4 LIF LIMA1 MAFF MAP2K3 MCL1 MET MFSD12 NME4 NUP88 ODC1 PCOLCE2 PHLDA1
PHLDA2 PLA2G4A PLAUR PLBD1 PLS3 PNP PRMT1 PTGES RPL36 RPS11 RPS21 RPS4Y1 RRP1B RRS1 SERPINB2 SERPINE1 SERPINE2 SLC16A3 SLCO1B3 SPATS2L SRSF7 STUB1 STX1A TCN1 THADA
TLK2 TM4SF1 TMEM45A TNFRSF10B TNFRSF12A TSPAN8 UAP1 UBE2S UCP2 UGCG
